Organism: Homo sapiens
Source: Enrichr library LINCS L1000 Chem Pert
Set type: genes differentially expressed after treatment with a drug or compound
Resource: https://clue.io/

Up-regulated or higher (30):
ATF4 ZNF132 EYA2 POU5F1P4 PTK2B AGXT IL22RA1 ITGB6 UTP25 AGK EI24 GUF1 ZNF83 FRS2 HSD17B11 BTF3P11 SMC1A CD7 ELP4 CLDN7 IGFBP1 ZNF821 ATXN2L ITGB5 ZNF862
ALDOB ZNF10 TCF12 PRG4 BMAL1

Down-regulated or lower (10):
TIMM9, DNAJB4, SCP2, FKBP4, DNAI2, IFNA2, ARHGAP25, ADAM17, HADHA, AOX1

Set: CPC020 A375 6H-BRD-K62300190-10.0
